Organism: Homo sapiens
Source: Enrichr library LINCS L1000 Chem Pert Consensus Sigs
Set type: genes differentially expressed after treatment with a drug or compound
Resource: https://maayanlab.cloud/sigcom-lincs/#/Download

Up-regulated or higher (245):
ACD, ACOT7, ACTA2, ADD3, ADH5, ADIRF, ADO, AGK, AIMP2, ALB, ALDH18A1, ALDH5A1, ALG6, AMDHD2, ANKRD46, ANO1, ANPEP, APEX1, ASPN, ATIC, ATRAID, BDH2, BEX1, BTG3, C1QBP,
C3, CAD, CADM1, CAPN3, CCNE1, CCNE2, CCNG1, CD59, CDC6, CDKN1B, CES1, CFAP298, CHMP6, CHN1, CIRBP, CLEC11A, CLN5, COL10A1, COL11A1, COL16A1, COL5A1, COL6A2, COMP, COPS8, CTSK,
CUTC, CXCL2, CXCL8, DAAM2, DACT1, DCTPP1, DDB2, DDX24, DGLUCY, DHRS1, DIDO1, DMAC2L, DSP, ECI2, EEF1E1, EIF1AY, EPCAM, ERAP1, EREG, ERLIN2, ETNPPL, EVA1B, EXOSC4, EYA2, FAAP100,
FABP4, FABP6, FAM174B, FBXO11, FEZ1, FGFR3, FOSB, FOSL1, FOSL2, FTO, FXN, GABRP, GCH1, GINS2, GMDS, GOLGA8A, GOT2, GPM6B, GPX7, GRAMD2B, GREM1, HERC5, HLA-B, HMGCS2, HPRT1,
HSD17B8, IFIT1, IL17RB, INHBA, ISYNA1, KDM5D, KLF2, KRT15, KRT17, KRT19, KRT5, LAMC2, LAMP5, LGALS3BP, LGR5, LMCD1, LRRC17, LRRC41, LSM6, LY75, MAGEA12, MAGEA3, MAGEA6, MAMLD1, MARCKS,
MARCKSL1, MCCC2, MCM4, MDK, MFAP3L, MMP11, MRPL16, MRPL17, MRPL40, MRS2, MSH2, MSH6, MT1X, MTHFD1, MUC16, MUC5AC, MX2, MYH10, NAAA, NAP1L3, NDRG2, NFKBIA, NIP7, NOLC1, NTRK2,
OASL, OAT, OGDHL, OXA1L, PCYOX1L, PDGFRL, PDLIM4, PEBP1, PGM1, PIP, PLAT, PLEKHB1, PLGRKT, PLP1, PLSCR3, PNO1, POLR2K, PON2, POP5, POSTN, PPIF, PRMT5, PRPS2, PSCA, PSMB10,
QDPR, RANBP1, RCL1, RFC5, RIDA, RLN2, RNF128, RPA3, RPL10, RPP40, RPS4Y1, RRS1, S100A2, S100A7, SCG5, SCGB2A1, SCGB2A2, SCUBE2, SDC4, SDF2L1, SERPINA1, SERPINA5, SFRP4, SGK1, SLC1A4,
SLC20A1, SLC27A2, SLC2A1, SLC39A4, SLC5A6, SNAI2, SNRPD3, SORD, SPARC, SPP1, SRM, SRPX, ST6GALNAC2, SUGCT, TCN1, TF, TFDP1, TFF3, THBS1, THBS2, THY1, TMEM50B, TMEM97, TOMM20, TP53,
TRIM22, TRIM29, TSLIG3A, TSPYL4, TSR1, TTF2, TUBB6, UBE2E3, UBE2G2, UGT2B28, UNG, USP11, USP9Y, VCAN, VTCN1, WDR3, WDR43, WDR46, ZGPAT, ZMAT3

Down-regulated or lower (244):
ABCC3, ABCG1, ACSL3, ADGRL2, AGAP1, AGR2, AKR1B10, ALDH2, ALOX5AP, ANKRD10, AQP3, ARG2, ARHGAP29, ARHGDIB, ARHGEF3, ASPM, ATF4, AURKA, BAG3, BLNK, BLVRB, BMP2, BRD4, C1QA, C1QB,
C5AR1, CA12, CAPG, CAST, CAV2, CCNB2, CCNG2, CD14, CD163, CD177, CD1E, CD300A, CD52, CD53, CD55, CD79A, CDC20, CDC25B, CDK19, CDS1, CEACAM5, CEACAM6, CEACAM7, CENPE, CENPF,
CHRDL1, CIT, CKS2, CLIC5, CNOT4, COBLL1, CPM, CREB3L2, CRYBG1, CSF1R, CSGALNACT1, CTNND1, CTSZ, CUX1, CWH43, CXCL13, CXCL9, CYBB, CYTH4, DENND1B, DEPDC1, DHCR24, DLGAP5, DNAJB6, DPP4,
DPYD, DRAM1, EFNA1, EFNB2, EXPH5, FCER1G, FCGR2A, FCGR2B, FIS1, FLRT3, FOXO3, GABRE, GAL, GCNT3, GEM, GNG11, GPATCH8, GPRC5A, GPSM2, GPX3, GTSE1, GULP1, HMG20B, HMGCS1, HMMR,
HMOX1, HOPX, HOXC6, HPGD, HPGDS, HSPA13, HSPA1A, HSPB8, IDI1, IFRD1, IFT57, IL10RA, IL18, IMPA2, INSIG1, IRF8, ITGAE, ITGB2, JCHAIN, JMJD6, KCTD5, KIF14, KIF20A, KIF2C, KIF4A,
KIF5B, KLK10, KLK11, KRT81, LAPTM5, LBR, LCP1, LGALS8, LGR4, LIMCH1, LMO3, LPIN1, LST1, LXN, LYPD1, MALL, MAOA, MAPKAPK2, ME1, MED13, MET, MGLL, MKI67, MNDA, MS4A4A,
MS4A6A, MSR1, MYO6, NCOA3, NDNF, NDRG1, NEFH, NEK2, NMU, NPC1, NRP1, NUP50, OSBPL10, P3H2, PARD3, PCDH9, PCSK1, PDE4D, PEG10, PLA2G2A, PLBD1, PLEKHM1, PLK1, PMM2, POLR1D,
POU2AF1, PPM1A, PRKCA, PRKCB, PRUNE2, PTPN13, PTPRE, PTPRO, RAP2A, RBM47, RBPMS, RETREG1, RGS17, RNASE6, RNF167, RSRP1, RTN1, S100A10, S100P, SASH3, SATB2, SC5D, SCD, SCEL, SERPINB2,
SETBP1, SHB, SLA, SLC1A1, SLC2A5, SLC38A1, SLC7A11, SLC7A5, SLC7A7, SOX11, SQLE, SQSTM1, SREBF2, ST6GALNAC5, SYBU, TAGLN2, TARP, TBC1D9, TBL1X, TENT5A, TFPI, TFPI2, TGFB1, TGM2, THSD7A,
TKT, TLN1, TMEM100, TMSB15A, TNFRSF1A, TREM2, TRIB3, TRPS1, TSPAN12, TUBA4A, TXNRD1, TYROBP, UBE2S, UGDH, USP3, VAMP8, VSIG4, WASL, WWTR1

Gene list: inhibitor-BEC
